Gene list: NECTIN2
Species: Homo sapiens
Database: Harmonizome dataset CM4AI KOLF21J CRISPRi Gene Perturbation Atlas
Set type: gene perturbation
Association: gene-gene perturbation associations by differential expression of gene A following perturbation of gene B
Measurement: gene expression by RNA-seq

Increased expression (207):
IL31RA, TMEM176B, GLUD2, OR1A1, BTLA, TMEM100, DSG3, ASB17, PBOV1, EGFL6, OR52A5, ENTHD1, THPO, TMEM229A, HHEX, SLC22A16, TREM1, USP26, RXFP3, ALOX15, PECAM1, ARSF, BIRC3, GAD1, FAM9C,
EPHB3, RNASE6, PRSS22, PODN, CYP4B1, EN2, MYL4, HMX3, PTGS1, POSTN, BSX, LCN12, ETNK1, FABP12, ACVRL1, PGBDF, PRDM12, SNAI2, CSNK2A2IP, CCN6, IRAG2, HAO2, GBP4, UNC93A, AVPR1A,
SOHLH1, HBG2, PLAAT2, DYNLT4, MAJIN, SPATA31F3, SPMIP9, SPATA31H1, SPEGNB, SPAAR, SMIM43, IQCN, IHO1, PNLIPRP1, SPRR2A, PROX2, CREB3L3, KCNT1, KLRF1, RUNX3, RNF113B, SIM2, UROC1, CD79A, CCR7,
CELA2A, PGA5, TSPAN7, TBX10, CSAG3, MS4A3, TUBA4B, HNF1A, FRK, PTH, OR51B5, C2orf66, CHRFAM7A, DHRS7C, GLRB, NT5DC4, LRRC43, C5AR2, ABCA10, DMRT2, SIGLEC11, TECRL, MAEL, NTN5, DLX2,
CARNS1, KCNC2, SLC17A8, MESP1, DKK4, CPA3, CST1, TCP11X2, ENTPD3, GFI1B, PCDHGA2, LOC102723971, ZNF843, LRCOL1, CHRNA6, ITGA11, KRT17, VSTM1, ADGRF1, CHTF8, KCNA5, KCTD4, MMP12, GPRC5D, DNAH8,
LRRN4, ZNF648, POPDC2, MSMB, KIF12, NLRP4, CFB, PSD2, RBP4, TAS2R46, SERPINB7, VTCN1, CA5A, PFN4, PXT1, FGF18, CYP2C19, OR56B1, WFDC10A, CAPSL, TTC34, MOBP, LRRC66, RAD51C, VSTM2A,
F2, ERCC5, PTPRQ, SETBP1, ISCA2, THSD1, H2BC12, STRAP, LOC124904942, MPP3, ARMCX6, NTAN1, COQ6, SORL1, RBBP4, SLC33A2, SGCG, RTL5, OR10A2, HNRNPA3, F2RL2, ARF6, GNAS, SHPK, TWSG1,
CIMAP2, PLK1, HMGXB3, MEIS3, NDOR1, GOLGB1, SGPP2, B3GNT9, MEIOB, ACSM1, BARX1, TPCN1, PCDHA1, TMIE, TAPBPL, FGF20, ANOS1, ZFP36, NTMT2, FAM111A, MTHFD2, MPZL3, GNL3L, SLAIN2, NUDT2,
CTBS, DLD, MITD1, TBCA, FGD4, RASA2, NUFIP2

Decreased expression (110):
MPZ, RHCE, PCDHB14, ZNF324, DSCAML1, ADIRF, TACSTD2, MUSK, FOLR1, AWAT1, MFNG, CYP3A43, ZNF284, FGF9, RLN1, OR2AG1, ICAM4, PON1, GGN, PRR22, FGF23, NMUR2, GJD2, GBX2, KCNF1,
EPHA5, DCTN5, SVOP, SYT15B, DLK1, WFDC1, PEAR1, ARHGEF15, GABRB1, DRC5, TAS1R1, DPRX, GUCY2D, CAP1, NEB, CST6, NPEPPS, UBQLN4, JRK, SPATA13, MAST4, SPAG17, LGALS3, WDCP, IRAK2,
HGH1, ADCK5, DBNDD1, TTLL11, DPEP3, IRAK3, EEF2, PIKFYVE, VPS9D1, EIPR1, RASA4B, PSENEN, GRB14, SAMD12, POLK, CDK8, ANGPTL1, BRCA1, SLC5A11, UNG, NECTIN2, GNGT1, SRM, CCDC158, TMEM116,
PPIP5K1, COLGALT2, RBM26, SNAP25, C8orf34, F3, CYP46A1, UNC5A, PPP1R2, KDM4C, UGT3A2, VLDLR, ZNF598, C2CD2L, ZNF43, PRSS48, PGBD1, SLC19A2, SSC4D, TANK, MAP2K6, DLGAP5, SLC6A8, ERMAP, CLDN23,
GNAI1, FADS6, DOC2A, CFAP43, HENMT1, CWF19L2, LPIN3, NPIPA2, LOC730098, UTP6
